Organism: Homo sapiens
Source: CM4AI KOLF21J CRISPRi Gene Perturbation Atlas, Harmonizome

Up-regulated genes (240):
SH2D6, CLC, GOLGA6D, FLACC1, MAP6, IL17B, LYVE1, NDUFA12, TTLL8, TRIM50, VKORC1L1, EPB42, RASL11A, NRXN3, PLEK2, SUOX, IRF2BPL, AMOTL1, CD101, CYP2C18, MAPRE1, IL27, IL19, RAB7B, BCO1,
RUFY4, CSF1, GOLGA8K, CREB3L3, INHBC, GPM6B, LRRC10B, INAFM2, GLOD5, RTN4RL1, PRPH, KRTAP13-4, PODNL1, ASIC3, ZC3H11D, ARL13A, SLX1A, JCHAIN, KCNF1, MGRN1, ARHGAP15, BTG4, ADSL, ADAD2, TREX2,
GJD4, AGR2, LY6G5C, ZNF85, H2AC1, C5orf46, ANAPC15, AARS2, PTDSS2, FOXRED2, PPP1R3G, CCDC14, PRRT1B, CEACAM6, PRICKLE4, IFITM2, HTR2A, SLC25A47, GHRL, SAG, OCSTAMP, HHLA2, VEGFD, CYP2E1, GNAT1,
GREM1, INCA1, PTGFR, BMP3, TBC1D28, BTNL2, PPFIBP1, HHATL, BTBD19, PCDH20, NUP214, TMEM217, ZC3H11B, RGS11, HLA-DPA1, C2orf72, CFAP45, SOAT2, TRPV5, GRIA1, HHIPL2, BMP5, HNF4A, FPR1, CIROP,
PRSS41, DCT, CD8B2, MYO5C, PATE2, TEX11, IRAG1, C2CD4B, THPO, LST1, TMEM71, PLAA, CCL25, LPA, SYNE3, RPAP2, TPTE2, SERPINE3, STING1, HCRTR2, SLC39A5, PRTN3, SLC25A22, ZNF613, TP53INP2,
HTR6, SERPINA11, PTGDR2, INTS9, TSPAN32, VPS26B, CTXND1, NKPD1, PEAK3, CATSPERZ, ZNF16, FABP9, FSHR, IRF8, RNASE6, PARP3, CYB5R5, MEFV, CIMIP2A, BOD1L2, CRYGD, TEX22, ALOXE3, CYP46A1, H2BW1,
CD248, DNAJC22, IRAG2, C8orf48, ALKAL1, ITGAL, PIWIL3, OR10AG1, COXFA4L2, TMEM132C, H1-6, POLR2I, HPCA, CKM, ZBED6, TXNDC9, TRAF3IP3, CCDC78, HNF1B, DR1, BCL2L15, NPR3, TECPR2, PF4V1, ATP13A4,
CCN5, PDZRN4, GCN1, ITGA5, HTR3E, SPX, ZNF761, COL9A3, SLC39A4, CABCOCO1, SRL, LGALS2, ASAH2, H2BW2, OR2A1, CXorf65, CRTAC1, PMP2, CD19, LGALS4, CCNB3, OR2J3, VAX2, TUBE1, THEM5,
UBE2NL, PRND, RBP4, PLGLB2, TJAP1, PLA2G2C, GDF6, TNNI2, MRRF, MRPL41, FAM241B, SYNE4, ATP5F1E, HJV, FOXL1, SLC22A11, PLEKHA2, PSCA, GMFG, RASD2, STAP1, SPATA4, GPR151, RSPH4A, POLG2,
ACSM4, CPNE5, TRHR, GIMAP4, PCDHGA1, RHBDL1, WFDC6, TDO2, TACC1, CACNA2D4, GAB4, TAS2R1, SLC26A9, ALDH3B2, SHPRH

Silenced gene: DHRS4
